Gene list: BRD-K00313977_-666_MCF7_6.0_h_10.0_um
Species: Homo sapiens
Database: Harmonizome dataset LINCS L1000 CMAP Signatures of Differentially Expressed Genes for Small Molecules
Set type: small molecule perturbation
Association: gene-small molecule associations by differential expression of gene following small molecule perturbation
Measurement: gene expression by L1000 assay

Increased expression (70):
1060P11.3, ADGRF5, AKAP8L, ANOS1, APLP2, APPBP2, AREG, ATP1B1, ATP2A2, BASP1, BAX, BSG, CCN2, CDK19, CKM, COCH, CPM, CSNK2A2, DDX3Y, DUSP1, DUSP10, DUSP4, EGR2, EIF1AY, ENTPD1,
EPB41L2, FOSL1, FOXO1, FZD7, GADD45B, GPM6A, H3-3B, HLA-DQA1, ICAM1, IFT57, KDM3A, KDM5B, KLK11, LAMP3, LPIN2, LSR, MAFF, MAOA, MARK4, MCL1, NID1, NT5E, PDGFA, PEG10, PERP,
PRKAR1A, RELB, RGCC, RGS2, RRAD, SESN1, SFTPB, SORBS1, SUN1, TDO2, TKTL1, TMEM158, TNFRSF12A, TPM4, TSPAN12, UBE3B, WAC, YBX3, YES1, ZDHHC11

Decreased expression (63):
DCK, RARRES1, HOXA5, DDIT4, XBP1, TSKU, MATN2, ADD3, GALNT6, CTBP2, UTP14A, DAB2, ANXA10, CDKN2C, VCAM1, MUC5AC, PIK3C2B, H2BC8, NQO1, TNFAIP8, CARMIL1, AUTS2, GOLGA8H, PRR15L, HOXC6,
DENND2D, MYC, SLC11A2, HSPA8, AKR1C3, TMT1A, EIF4B, TMEM97, CXCL14, KIF14, FCGBP, SLC25A6, MAT2A, LYZ, CFD, RPL10, MT1F, OLFML3, S100A6, SH3BP5, KRT19, ADIRF, DKK1, TUSC3, KLHL9,
SRSF7, ZDHHC6, APEX1, PSCA, GABPB1, NDE1, TPD52L1, EIF5, PROM1, SORD, TP53I3, CXCL12, H2AC6
